CPC013 MCF7 24H-BRD-K61359235-10.0
Homo sapiens, Enrichr library LINCS L1000 Chem Pert

Set type: genes differentially expressed after treatment with a drug or compound
Resource: https://clue.io/

Up-regulated or higher (19):
ADH5, AP1M2, APBA1, APEH, APMAP, APOE, ARIH1, ATAD2, BHLHE40, BMP10, BMP3, C1orf35, CACNA1I, EPOR, FGA, IL16, L1CAM, NRF1, TMEM230

Down-regulated or lower (27):
- ACTB (actin beta)
- ANO10 (anoctamin 10)
- ANXA3 (annexin A3)
- ARL1 (ARF like GTPase 1)
- ASB1 (ankyrin repeat and SOCS box containing 1)
- ATP2A3 (ATPase sarcoplasmic/endoplasmic reticulum Ca2+ transporting 3)
- BCAP29 (B cell receptor associated protein 29)
- BTD (biotinidase)
- C2CD2 (C2 calcium dependent domain containing 2)
- CES3 (carboxylesterase 3)
- COL5A1 (collagen type V alpha 1 chain)
- DCAKD (dephospho-CoA kinase domain containing)
- DUSP3 (dual specificity phosphatase 3)
- DUSP4 (dual specificity phosphatase 4)
- FOLH1 (folate hydrolase 1)
- FXYD3 (FXYD domain containing ion transport regulator 3)
- GABRG2 (gamma-aminobutyric acid type A receptor subunit gamma2)
- GNAS (GNAS complex locus)
- GNB3 (G protein subunit beta 3)
- GPATCH3 (G-patch domain containing 3)
- HSPH1 (heat shock protein family H (Hsp110) member 1)
- LSR (lipolysis stimulated lipoprotein receptor)
- MELK (maternal embryonic leucine zipper kinase)
- MYL9 (myosin light chain 9)
- OXCT1 (3-oxoacid CoA-transferase 1)
- TRAM2 (translocation associated membrane protein 2)
- WASHC3 (WASH complex subunit 3)
